Set: LEMD2
Species: Homo sapiens
Database: Harmonizome dataset CM4AI KOLF21J CRISPRi Gene Perturbation Atlas
Description: LEM domain containing 2.  (NCBI Entrez Gene Database, 221496)
Set type: gene perturbation
Association: gene-gene perturbation associations by differential expression of gene A following perturbation of gene B
Measurement: gene expression by RNA-seq

Increased expression (236):
OR52A1, KLHL3, ARR3, KRT222, TMEM235, SLC52A1, GJD2, P2RX1, OOSP1, LTB, SYCP1, TPBGL, DBH, OXT, CXCL1, ADAM20, OR56B4, PPEF1, ECEL1, HES3, PCDHGB2, AMN, CPHXL2, CSF1R, GNGT2,
ANKRD42-DT, UFSP1, ITGA8, H3-7, CALR3, NINJ2, TYRP1, ARHGAP36, KCNJ1, SULT1A4, OR2J2, AIFM3, CFAP97D2, PRSS41, PON1, HES7, GNG5B, SIRPB2, CABLES1, INSYN1, AADACL4, SLC23A1, ARSF, RNF5, LOC114841035,
B3GNT9, CAPS, BMP5, AIRE, HLA-DPA1, SP5, GNG13, TMEM82, REN, RFPL3, OTUD6A, PTGFR, AVPR2, LY6S-AS1, HAS1, ZNF556, ACY3, GLUD2, ASB9, ANGPTL8, CCDC121, BARHL1, GDF10, TLR4, CACNA1S,
TMEM275, HBG2, CDK5R2, SELE, MYL10, PCP4L1, CALHM5, IMPG1, SPATS1, PRG4, ASIC3, TAS1R3, SLC22A25, TNFRSF14, CLDN9, LILRA6, NYAP2, SMIM31, USP26, SERPINA11, CELF3, SPINK4, PRICKLE4, HRH4, CBY2,
CBLIF, PCDHB10, PTPRH, CFAP97D1, MTNR1B, NKX2-4, IL12RB1, PLVAP, MUC6, CHRNB4, MC5R, ERICH3, OXGR1, LCT, ZNF541, HCRT, KLHL6, SCML4, CALHM3, CCL27, FNDC9, PLA2G4E, ALOX15B, ANKRD33, CD177,
DMTN, ADAM7, TCF21, CIDEA, PLEKHS1, NPBWR1, FAM209B, MCCD1, MOS, QRFP, ALDH3A1, KCNA5, MEIS2, LAMB3, PPP1R27, CNGB1, GDPD4, CPA1, CRYBA1, CLEC18C, PPP1R14C, CFAP47, SPATA9, CHRNA1, SAMD7,
CFP, ITGA10, GOLGA8M, ZBED6, ANKRD2, PARP15, TEX35, LHB, XCR1, IL17B, ANGPTL5, CDCP2, SERPINC1, UBXN10, CHRDL2, NLRP6, ICAM4, NEUROD2, RIOK2, DNAH2, TLDC2, SNTN, LRRC74A, GLT6D1, RERGL,
ACKR1, GALNT15, SERPINE3, H2AC20, ANKLE1, GFPT2, PDZK1, TPP2, FOXL2, PPP1R3G, WDR87, SLC2A2, MICAL3, ANKRD53, PPP6C, MTHFD2, OVCH1, SFSWAP, RRP9, ZRANB3, OMG, ZNF860, WDR31, CLPSL1, TMPRSS11A,
TMPRSS7, PCDH8, CD5, TINCR, AFAP1L2, FADS6, LSM4, CCN1, NDUFS1, PLCD1, CRADD, ACOX2, FXYD2, DDX5, IFT27, CDC34, DBNDD1, TRIM14, SHROOM2, AMD1, MTX3, SBNO2, YY1AP1, SEMA4C, LARP1B,
MRPS33, UTP14A, OGG1, AGL, C1QTNF3, COPS6, BBS4, PPME1, NEUROD4, RBM39, RGN

Decreased expression (108):
- SVEP1 (sushi, von Willebrand factor type A, EGF and pentraxin domain containing 1)
- AHNAK2 (AHNAK nucleoprotein 2)
- TBC1D9 (TBC1 domain family member 9)
- LMBRD1 (LMBR1 domain containing 1)
- WNT3A (Wnt family member 3A)
- KRTAP13-4 (keratin associated protein 13-4)
- IRX5 (iroquois homeobox 5)
- RGPD5 (RANBP2 like and GRIP domain containing 5)
- LOC124902436 (talanin)
- ALLC (allantoicase)
- CD86 (CD86 molecule)
- LAMP5 (lysosome associated membrane protein 5)
- RNF222 (ring finger protein 222)
- MAGED4 (MAGE family member D4)
- ARSA (arylsulfatase A)
- C2orf72 (chromosome 2 open reading frame 72)
- C9orf43 (chromosome 9 open reading frame 43)
- VSX2 (visual system homeobox 2)
- PCDHB16 (protocadherin beta 16)
- TBX22 (T-box transcription factor 22)
- SCARA5 (scavenger receptor class A member 5)
- ZNF503 (zinc finger protein 503)
- TERF2IP (TERF2 interacting protein)
- CD160 (CD160 molecule)
- R3HCC1L (R3H domain and coiled-coil containing 1 like)
- UTS2B (urotensin 2B)
- DRD3 (dopamine receptor D3)
- P2RY13 (purinergic receptor P2Y13)
- LDLRAD2 (low density lipoprotein receptor class A domain containing 2)
- ADCY4 (adenylate cyclase 4)
- SAMD15 (sterile alpha motif domain containing 15)
- PACRG (parkin coregulated)
- SCUBE1 (signal peptide, CUB domain and EGF like domain containing 1)
- KIF2A (kinesin family member 2A)
- ZFAND5 (zinc finger AN1-type containing 5)
- KCNH6 (potassium voltage-gated channel subfamily H member 6)
- SLC25A3 (solute carrier family 25 member 3)
- STYK1 (STY kinase 1)
- ADCY1 (adenylate cyclase 1)
- LEF1 (lymphoid enhancer binding factor 1)
- WFDC3 (WAP four-disulfide core domain 3)
- AAAS (aladin WD repeat nucleoporin)
- FHIP1A (FHF complex subunit HOOK interacting protein 1A)
- SEMA6D (semaphorin 6D)
- SRRM1 (serine and arginine repetitive matrix 1)
- POC5 (POC5 centriolar protein)
- KLHL25 (kelch like family member 25)
- SAMHD1 (SAM and HD domain containing deoxynucleoside triphosphate triphosphohydrolase 1)
- TRIT1 (tRNA isopentenyltransferase 1)
- SLC44A1 (solute carrier family 44 member 1)
- KLC3 (kinesin light chain 3)
- FKBP1A (FKBP prolyl isomerase 1A)
- GOLGA6L9 (golgin A6 family like 9)
- COL4A1 (collagen type IV alpha 1 chain)
- KCNK13 (potassium two pore domain channel subfamily K member 13)
- CTIF (cap binding complex dependent translation initiation factor)
- ACCS (1-aminocyclopropane-1-carboxylate synthase homolog (inactive))
- TAF5L (TATA-box binding protein associated factor 5 like)
- CCDC174 (coiled-coil domain containing 174)
- HAGH (hydroxyacylglutathione hydrolase)
- PUM2 (pumilio RNA binding family member 2)
- ATXN7L2 (ataxin 7 like 2)
- TMEM229B (transmembrane protein 229B)
- ADGRG3 (adhesion G protein-coupled receptor G3)
- CYP3A7 (cytochrome P450 family 3 subfamily A member 7)
- CSDE1 (cold shock domain containing E1)
- ATP5IF1 (ATP synthase inhibitory factor subunit 1)
- TRDMT1 (tRNA aspartic acid methyltransferase 1)
- B3GALNT2 (beta-1,3-N-acetylgalactosaminyltransferase 2)
- GOLGA8B (golgin A8 family member B)
- ATP6V1A (ATPase H+ transporting V1 subunit A)
- MMUT (methylmalonyl-CoA mutase)
- RMC1 (regulator of MON1-CCZ1)
- NUP133 (nucleoporin 133)
- SHANK1 (SH3 and multiple ankyrin repeat domains 1)
- CAPZB (capping actin protein of muscle Z-line subunit beta)
- RNASEL (ribonuclease L)
- PEBP4 (phosphatidylethanolamine binding protein 4)
- ZFP57 (ZFP57 zinc finger protein)
- HDDC2 (HD domain containing 2)
- ADGRE5 (adhesion G protein-coupled receptor E5)
- SLC10A4 (solute carrier family 10 member 4)
- HNRNPA2B1 (heterogeneous nuclear ribonucleoprotein A2/B1)
- CNOT4 (CCR4-NOT transcription complex subunit 4)
- FKBPL (FKBP prolyl isomerase like)
- SPATA32 (spermatogenesis associated 32)
- RAB4A (RAB4A, member RAS oncogene family)
- PKIA (cAMP-dependent protein kinase inhibitor alpha)
- FBXO36 (F-box protein 36)
- PRNP (prion protein (Kanno blood group))
- SUSD1 (sushi domain containing 1)
- CAPRIN2 (caprin family member 2)
- B4GALT4 (beta-1,4-galactosyltransferase 4)
- RPTOR (regulatory associated protein of MTOR complex 1)
- KIF18B (kinesin family member 18B)
- DDI2 (DDI proteasomal shuttling factor 2)
- MEX3D (mex-3 RNA binding family member D)
- WDR62 (WD repeat domain 62)
- STX8 (syntaxin 8)
- RASAL1 (RAS protein activator like 1)
- NEMP2 (nuclear envelope integral membrane protein 2)
- ANKMY1 (ankyrin repeat and MYND domain containing 1)
- MRGBP (MRG domain binding protein)
- SCLT1 (sodium channel and clathrin linker 1)
- ZNF383 (zinc finger protein 383)
- TCTN2 (tectonic family member 2)
- CDHR4 (cadherin related family member 4)
- COL9A1 (collagen type IX alpha 1 chain)
